Set: GSE165122 0 V 3 METFORMIN MOUSE
Species: Mus musculus
Database: Enrichr library RummaGEO DrugPerturbations 2025
Study: GSE165122
Set type: genes differentially expressed after treatment with a drug or compound
Resource: https://rummageo.com/

Up-regulated or higher (409):
Pfkm, Inpp5a, Creb3l1, Pard6b, Ptdss2, Daam1, Clmn, Pdcl3, Mvp, Ano10, Arl8a, Il1rn, Hsh2d, Pgap1, Cdc50a, Mrtfa, Dusp5, Capn5, Nbl1, Inava, Slc12a8, Ksr1, Tmc7, Fdft1, Prmt7,
Hopx, Nbas, Lgals9, Ap3m1, Aldh1b1, Ly6d, Spire2, Slc1a4, Mogat2, Notum, Tmem63b, Snx9, Sertad2, Ddx50, Nipsnap1, Nit1, Mfsd2a, Atp8b1, Nudt18, Srf, Gdi1, Dlg3, Tdrd7, Hbegf, Sgms2,
Elmo3, Phospho1, R3hdm2, Slc7a11, Lynx1, Lpar1, Arhgap42, Rsrc2, Lrrc39, Kcmf1, Castor2, Ppp2r2a, Shisa5, Fam3c, Appbp2, Lamc1, Maea, Rhob, Wwp2, Insig2, Sh3bp4, Rhbdf2, Xk, Slc4a4, Gatad1,
Samd4b, Rragd, Blnk, Mpzl3, Gjb1, Prex1, Aldh1l1, Arpc2, Fosl2, Cpt2, Rras, Mkln1, Spag7, Fut8, Gipc2, Ascc3, Anpep, Lrrc75a, P2rx2, Dnm1l, Mgat5, Por, Fam171a1, Ptk2b, Lpcat3,
Tmem45b, Mpi, Ctsl, Pacsin3, KIAA0930, Zfp467, Psmd11, B4galt5, Gprc5a, Zyx, Septin5, Tmc4, Sri, Ankrd50, Muc13, Usp14, Nr1d1, Gstt1, Ccn1, Zdhhc18, Acta1, Prkaca, Rmc1, Pxdc1, Dpysl3,
Insig1, Casz1, Gml, Tsc22d4, Eml2, Ihh, Afp, Castor1, Atp10b, Rala, Slc20a1, Fam107b, Msi2, Blcap, Gnb5, Serpinb5, Klf3, Pmaip1, Mroh1, Krt18, Fgd6, Gpr137b, Anxa10, Rab11fip1, Ptp4a1,
Trim15, Proser2, Acadl, Lgalsl, Mib2, Anxa4, Stom, Atosb, Fhl2, Dusp10, Ggt6, Ptgr1, Ptbp3, Naga, Gna13, Syt8, Paqr5, Dgat2, Hk1, Sema7a, Adss2, Arf6, Nmt2, Bnip5, Slc2a1,
Cd44, Pigc, Adprh, Itgb1, Cfl2, Kcnk1, Acot11, Ralgps2, Tubb2a, Mknk2, Prr5, Gpt, Alas1, Gdf15, Oaf, Pls1, Praf2, Chn2, Ccdc6, Slc68a1, Sack1e, Gnas, Plekha2, Rbms1, Actn4,
H2ac1, Bace2, Stk38l, Msmo1, Phactr2, Sh3yl1, Stk39, Coq8b, Casp3, Gch1, Cept1, Btbd2, Rtn4, Rmdn3, Anxa2, Exoc3, Tpm4, Dstn, Hmgcr, Ctse, Srxn1, Pdlim2, Epb41l4b, Eepd1, Parm1,
Dsg3, Adgrl2, CKMT1B, Areg, Hmgcs1, Mcu, Dock11, Cldn23, Sh3glb1, Ssh1, Cyb5r3, Fbxw5, Jak2, Plk3, Map2k3, Slc6a8, Mapre3, Rnh1, Rusc1, Actr2, Lmtk2, Tmem98, Niban2, Smarcal1, Mal2,
Krt23, Myzap, Tph1, Srebf2, Slc9a2, Ppp1r2, Samd8, Flot1, Grpel2, Endod1, Efnb1, Stx16, Rab8a, Rexo2, Paqr4, Tspan2, Slc67a1, Rtkn, Tmem106a, Ada, Grk2, Actg1, Fuca2, Acy1, Dhrs11,
Clic1, Uts2, Plaur, Trpm5, Cenpb, Camk2d, Card19, Ptrh1, Tcn2, Ccdc71l, Smurf1, Riok3, Plcd1, Pld3, Prnp, Mapk3, Dusp4, Fzd5, Calm1, Bdh1, Lrba, Pkp1, Slc25a1, Mmp15, Nrarp,
Igsf23, Rab3d, Rhou, Myadm, Itpk1, Lpcat4, Echs1, Mapre2, Clk3, Tep1, Pdcd2l, Il17rc, Trim29, Slc44a4, Zbtb7b, Artn, Atp6v1e1, R3hdm4, Mbnl2, Nhsl3, Cotl1, Ifngr2, Calm3, Espn, Slc19a3,
Trak1, Tcim, Dctn6, Cmas, Esrp2, Myo5c, Neurl1a, Phyh, Mall, Cyp1a1, Cxxc5, Wbp2, Lamc2, Thra, Fgfbp1, Slc48a1, Setd7, Pparg, Pigq, Scamp5, Ahcyl1, Pgpep1, Gnb1, Prkra, Sdc1,
Cdc42se1, Tnfrsf21, Mapkapk2, Mgat4b, Morc4, Rsad2, Fabp5, Tnfrsf1a, Cnst, Agr2, Ano9, B3gnt7, Abr, Fam50b, Mpzl2, Ppp1r13l, Btc, Nqo1, Klf6, Mrps10, Setd3, Erc2, Mtfr1l, Cd55, Bin2,
Tbc1d1, Wwp1, Gpsm2, Gsr, Xbp1, Rap2b, Cldn4, Perp, Mlxipl, Plekhg6, Plscr3, Zdhhc21, Wdr1, Kif1b, Prkca, Ibtk, Mtpn, Stx12, Bcr, Klf7, Tpm1, Faap100, Ptger4, Clptm1l, Depp1,
Mdfi, Zfr2, Gpd2, Gba1, Ctnna1, Tmem139, Dcaf15, Sema5a, Rab10

Down-regulated or lower (1635):
Aagab, Aatf, Abcb1b, Abcb8, Abcf1, Abcf2, Abhd14a, Abi3, Abraxas1, Abtb1, Acad11, Acad8, Acap3, Acer1, Acer2, Acin1, Acp5, Actr1a, Actr5, Adamts15, Adamtsl4, Adcy6, ADH1C, Adh4, Adk,
Adm2, Adprm, Adrm1, Adsl, Aen, Ahcy, Ahsa1, Aimp2, Airim, Ajuba, Ak2, Ak9, Akap8l, Akr1b1, Akr1d1, Akt1s1, Aldh7a1, Alg10, Alg5, Amigo1, Amotl2, Ampd2, Anapc13, Anapc16, Anapc5,
Anapc7, Angptl8, Ankrd1, Ankrd10, Ankrd13b, Ankrd13c, Ankrd54, Anks3, Ankzf1, Anln, Ano6, Anp32e, Anxa13, Aopep, Ap3d1, Ap3s2, Apex1, Hap1, Apip, Aplf, Arfgap2, Arid5a, Arl14ep, Arl2bp, Armc5, Armc6,
Armh3, Asb13, Asb6, Asf1b, Ash2l, Asxl1, Atf3, Atf4, Atf5, Atg101, Atg13, Atg2a, Atg4d, Atp13a1, Atp1b3, Atpaf2, Atpsckmt, Atraid, Atrip, Aunip, Aup1, Aurka, Aurkb, Aven, Axin2,
B3galnt2, B4galnt1, B4galnt4, B4gat1, B9d1, Bad, Baz1b, Bbc3, Bcam, Bcas3, Bcat1, Bckdha, Bcl2l15, Bcl3, Bcl7b, Bclaf1, Bcs1l, Bet1l, Bex3, Bfar, Birc5, Bloc1s2, Bop1, Bora, Borcs8,
Brap, Brca2, Brd2, Brd8, Brf1, Brf2, Brms1, Bub3, Bud31, Bysl, C1qbp, Cables1, Cactin, Cacul1, Cad, Calcoco1, Calu, Caml, Cars2, Casc3, Caskin1, Catsperz, Cav2, Cbx1, Cbx7,
Cby1, Ccar1, Ccdc117, Ccdc134, Ccdc137, Ccdc22, Ccdc28a, Ccdc32, Ccdc47, Ccdc62, Ccdc85c, Ccdc86, Ccdc92, Ccl2, Ccl20, Ccl25, Ccn2, Ccna2, Ccnb1, Ccnb2, Ccnd1, Ccnd2, Ccnf, Ccnl1, Ccnq,
Ccpg1, Cct3, Cct5, Cct6a, Cd320, Cdadc1, Cdc123, Cdc20, Cdc25a, Cdc25c, Cdc42ep4, Cdc45, Cdca2, Cdca3, Cdca5, Cdca7, Cdca7l, Cdca8, Cdh4, Cdk1, Cdk2, Cdk20, Cdk2ap2, Cdk4, Cdk7,
Cdkn1b, Cdo1, Cdt1, Cdx2, Cebpz, Cenatac, Cenpa, Cenph, Cenpl, Cenpm, Cenpp, Cep44, Cep63, Cers5, Cfb, Cgrrf1, Chac1, Chaf1b, Chchd4, Chd9, Chek1, Cherp, Chka, Chmp1a, Chpf,
Chrna2, Chst4, Ciao1, Ciart, Cirsr, Cisd2, Ckap2, Ckap2l, Cks1b, Cks2, Clcn4, Cldn12, Clk1, Clns1a, Clrn3, Clu, Cmss1, Cmtm7, Cnep1r1, Cnfn, Cnot11, Cnot3, Cnot9, Cnppd1, Cnpy2,
Cntrl, Coch, Cog8, Col4a1, Col4a2, Col4a3, Col9a3, Commd7, Commd9, Cops8, Coq2, Coq8a, Cpa2, Cpsf4, Cpsf6, Cptp, Crbn, Crcp, Creb3, Crnkl1, Cryab, Csrp2, Cstf1, Cstf2t, Gip, Ctdsp1,
Ctnnbl1, Ctsf, Ctu1, Cuedc2, Cwc15, Cwf19l1, Cx3cl1, Cxxc1, Cyb561d2, Cyb5b, Cyb5r1, Cybc1, Cyp4b1, CYP4F22, Cyp51, Dbnl, Dcaf11, Dclk3, Dcun1d2, Ddb1, Ddhd2, Ddi2, Ddost, Ddr2, Ddx1,
Ddx10, Ddx18, Ddx20, Ddx21, Ddx27, Ddx28, Ddx31, Ddx39a, Ddx39b, Ddx49, Ddx51, Ddx52, Dek, Dennd1a, Dennd2d, Denr, Dexi, Dgcr8, Dhcr24, Cit, Dhfr, Dhrs13, Dhrs7, Dhx33, Dhx9,
Dido1, Dkc1, Dlgap5, Dmac2, Dmwd, Dnaaf2, Dnaja1, Dnajc11, Dnajc3, Dnajc7, Dnajc9, Dnase1, Dnph1, Dok2, Dpagt1, Dph1, Dph2, Dpm2, Drc4, Drg2, Dscc1, Dtwd2, Dtymk, Dus1l, Dus3l,
Dusp12, Dusp28, Dut, Dvl2, Dyrk3, E2f1, E2f2, E2f4, E2f7, Ebna1bp2, Edc4, Edn2, Eef1akmt1, Eef1d, Efcab12, Efemp1, Efna1, Eftud2, Egln1, Egln2, Ehd2, Ehf, Eif2b1, Eif2b2, Eif2b4,
Eif3b, Eif3g, Eif3h, Eif3l, Eif4a3, Eif4h, Elk4, Elof1, Elp3, Emc10, Emc3, Emc8, Eme1, Emp3, Endog, Eno3, Ensa, Entrep1, Eny2, Epb41, Epb41l4a, Epc2, Ercc2, Ercc6l, Erfe,
Erh, Erlin1, Erln, Esco2, Espl1, Esrra, Etf1, Erf, Etfbkmt, Ewsr1, Exo1, Exog, Exosc1, Exosc2, Exosc3, Exosc5, Exosc8, Exosc9, Extl2, Faah, Faap24, Fadd, Fads3, Fam114a2, Fam133b, Fam13b,
Fam149a, Fam174c, Fam187b, Fam234a, Fam32a, Fam53a, Fam53c, Fam72a, Fam89b, Fam98a, Fancc, Fastkd2, Fastkd5, Fbl, Fbln1, Fbxl15, Fbxl6, Fbxo10, Fbxo21, Fbxo31, Fbxo5, Fbxo9, Fen1, Ffar4, Fgd3,
Fiz1, Fkrp, Flot2, Flvcr1, Fndc8, Fnta, Foxm1, Foxred1, Frat1, Fsaf1, Ftsj1, Ftsj3, Fus, Fut1, Fyn, Fzd6, G3bp1, G6pc1, Ganab, Gar1, Gars1, Gas2, Gba2, Gcg, Gcsh,
Gde1, Gdf9, Gemin6, Gemin7, Gen1, Gga3, Ggact, Gimd1, Gins1, Gins2, Gins3, Gins4, Gle1, Glipr1, Gls, Glud1, Gne, Gngt2, Gnl2, Gnl3, Golga1, Gorasp1, Gp1ba, Gpam, Gpat4,
Gpatch4, Gphr, Gpr119, Gps2, Grb7, Grhl2, Grhl3, Grwd1, Gsto1, Gtf2b, Gtf2f1, Gtf2h3, Gtf2i, Gtf2ird2, Gtf3c6, Gtpbp3, Gtse1, Gusb, H2ac25, H2ac4, H2ax, H2az1, H2az2, H3-3B, H6pd,
Hacl2, Hat1, Haus1, Haus4, Hbp1, Hdac11, Hdac7, Hdgf, Heatr3, Hells, Hemk2, Hephl1, Hexim1, Hgh1, Hif1an, Hilpda, Hinfp, Hint1, Hira, Hirip3, Hjurp, Hmgb2, Hmgb3, Hmgn1, Hmgn2,
Hnf4g, Hnrnpa1, Hnrnpab, Hnrnpdl, Hnrnph1, Hnrnpm, Hnrnpu, Hpdl, Hpgd, Hr, Hras, Hsd17b13, Hsp90ab1, Hspa14, Hspa5, Hspb8, Hyls1, Iba57, Id1, Ier2, Ier5, Ift140, Ift27, Ift46, Ift80,
Ift81, Iftap, Igf2bp1, Igfbp1, Il22ra1, Il5ra, Il6st, Ildr2, Ilf2, Immp1l, Imp4, Impdh1, Impdh2, Incenp, Ing3, Ing4, Ing5, Inka2, Ino80e, Inpp5k, Ints3, Ints5, Ip6k1, Ip6k2, Iqce,
Iqgap3, Irf1, Irf2bp1, Irf3, Isg20l2, Isx, Isy1, Itfg2, Itgb1bp1, Itpa, Itpripl1, Jade2, Jagn1, Jmjd4, Jmjd6, Jmjd7, Jmjd8, Kank3, Kansl3, Kat2a, Kat5, Kat8, Katnal2, Kcne3, Kcnq1,
Kctd20, Kctd5, Kdm8, Keap1, Kif11, Kif18b, Kif20a, Kif22, Kif23, Kif2c, Kifbp, Kin, Klf1, Klhdc2, Klhdc4, Klhdc7a, Klhl25, Klhl42, Kmt5b, Knop1, Kti12, L3mbtl2, Lancl2, Laptm5, Larp7,
Lax1, Lbr, Lcn2, Ldah, Leap2, Lemd2, Leng8, Letmd1, Lgals1, Lhpp, Lig1, Limk2, Lin7a, Lipt2, Lman2, Lmbr1l, Lmnb1, Lmo4, Loricrin, Loxl4, Lrp2, Lrr1, Lrrc14, Lrrn4cl, Lsg1,
Lsm1, Lsm11, Lsm3, Lsm4, Lsm6, Lsm8, Lsr, Luc7l, Luc7l3, Lypd8, Lyplal1, Lyrm4, Lyset, Maco1, Macrod2, Mad1l1, Mad2l1, Maf1, Mafk, Bap1, Magohb, Mak16, Map1lc3b, Map6, Mapk14,
Mapkapk3, Marchf5, Mars2, Mat2a, Maz, Mbd1, Mbl2, Mbtps1, Mcat, Mcfd2, Mcl1, Mcm10, Mcm2, Mcm3, Mcm4, Mcm5, Mcm6, Mcm7, Me2, Meaf6, Med22, Med29, Med4, Med6, Megf8,
Mei4, Melk, Men1, Mepce, Mesd, Metap1d, Mettl1, Mettl13, Mettl14, Mettl17, Mettl18, Mettl21a, Mettl3, Mettl6, Mgat4c, Mgme1, Mif4gd, Miga2, Miip, Minpp1, Mitd1, Mki67, Mlh1, Mllt1, Mllt6,
Mlst8, Mlxipl, Mmp14, Mmp19, Mmp7, Mms22l, Mnat1, Mnmip1, Mns1, Mob2, Mob3c, Mogs, MORC2, Mpg, Mphosph10, Mras, Mrm1, Mrm2, Mrm3, Mrpl18, Mrpl20, Mrpl21, Mrpl3, Mrpl34, Mrpl36,
Mrpl49, Mrpl9, Mrps11, Mrps12, Mrps26, Mrps27, Mrps6, Mrto4, Msh2, Msln, Msto1, Mta2, Mtch1, Mterf3, Mterf4, Mtfp1, Mthfd1, Mthfd1l, Mthfr, Mtmr10, Mtr, Mtrfr, Mvd, Mxd3, Mxd4,
Myb, Mybbp1a, Mybl2, Myd88, Myg1, Mylk3, Myo1h, Myo5a, Myrf, Naa10, Naa20, Naa40, Nanp, Nap1l1, Nap1l4, Narf, Nasp, Nat10, Natd1, Ncapd2, Ncapg, Ncaph, Ncaph2, Ncbp1, Ncdn,
Ncln, Ncoa5, Ndc1, Ndc80, Nde1, Ndor1, Ndufs8, Nek8, Nfe2l2, Nfil3, Nfyc, Ngdn, Nhej1, Nicn1, Nifk, Nip7, Nkiras2, Nle1, Nme3, Nme4, Nme7, Nmral1, Noa1, Nob1, Noc3l,
Noc4l, Nol12, Myc, Nol6, Nol9, Nolc1, Nom1, Nop14, Nop16, Nop2, Nop56, Nop58, Nopchap1, Nos2, Nosip, Npm1, Npm3, Nr1h3, Nr1i3, Nr2c2ap, Tec, Sf1, Nrbp1, Nrm, Nsl1,
Nsun2, Nt5c2, Nt5c3b, Nt5m, Nts, Nubp1, Nubp2, Nucleolin, Nudcd2, Nudt19, Nudt21, Nudt5, Numa1, Nup35, Nup37, Nup85, Nutf2, Nxf1, Oat, Oaz2, Ociad1, Ogt, Oip5, Opa3, Id3,
Orc2, Orc6, Os9, Osgin1, Otud1, Otud5, Otud6b, Otulin, Ovol2, P2ry2, P3h1, Pa2g4, Pabpc4, Paf1, Paip2b, Palm3, Panx1, Parva, Patz1, Pbxip1, Pcgf5, Pcgf6, Pclaf, Pcna, Pcnt,
Pcnx4, Pdap1, Pdcd11, Pdf, Pdgfb, Pdrg1, Pdss1, Pdzk1, Pebp1, Pelp1, Pemt, Pes1, Pet100, Pex26, Pfkfb1, Pgam1, Phax, Phb1, Phb2, Phf14, Phf5a, Phgdh, Phkg2, Phlda3, Phpt1,
Pigr, Pigv, Pih1d1, Pik3r3, Pimreg, Pin1, Pinx1, Pip5k1c, Pithd1, Pkdcc, Pkm, Pla1a, Plin2, Plk1, Plpbp, Pmfbp1, Pmm2, Pms1, Pnlip, Pnpo, Pnrc2, Poglut1, Pola2, Pold3, Pole2,
Pole3, Pole4, Polg, Poll, Polr1a, Rpa2, Polr1b, Polr1c, Polr1e, Polr1f, Polr1g, Polr2a, Polr2d, Polr2h, Polr2j, Polr2l, Polr3b, Polr3f, Polr3k, Polrmt, Pomt2, Pop1, Ppan, Ppcdc, Ppcs, Ppic,
Ppih, Ppil1, Ppil3, Ppm1d, Ppm1j, Ppp1ca, Ppp1r10, Ppp1r14b, Ppp1r15a, Ppp1r1b, Ppp1r8, Ppp4r3a, Pprc1, Pqbp1, Pradc1, Prc1, Prdm2, Prdx3, Prdx4, Mbp, Prim1, Prkab1, Prkag1, Prkcsh, Prmt1,
Prmt5, Prodh, Prpf19, Prpf3, Prpf31, Prpf38a, Prpf4b, Prpsap1, Prrg2, Prxl2a, Prxl2c, Psat1, Psen2, Psip1, Psma7, Psmc3, Psmc3ip, Psmc4, Psmd9, Psme3ip1, Psmf1, Psmg3, Psph, Psrc1, Ptar1,
Ptcd1, Ptcd3, Ptma, Pus1, Pus7l, Pwp1, Pwp2, Pwwp2a, Pycr3, Pygo2, Qtrt1, R3hcc1l, Rab17, Rab1b, Rab23, RABL2B, Rabl6, Racgap1, Rad51ap1, Rad52, Rad9a, Raly, Ranbp3, Rangap1, Rangrf,
Rapgef1, Rars1, Rasip1, Rasl11a, Rassf1, Rassf7, Rbbp4, Rbck1, Rbfa, Rbks, Rbm10, Rbm14, Rbm15b, Rbm19, Rbm22, Rbm28, Rbm3, Rbm4, Rbm42, Rbm45, Rbm48, Rbpms, Rcc1, Rcc1l, Rcc2,
Rcl1, Rdh13, Rec8, Recql, Rela, Retsat, Rexo2, Rexo4, Rfc2, Rfc3, Rfc4, Rfc5, Rgs19, Rhno1, Rilpl2, Rin1, Riok1, Ripk3, Rmp64, Rnase12, Rnaseh1, Rnaseh2b, Rnd1, RNF113A, Rnf114,
Rnf139, Rnf166, Rnf185, Rnf187, Rnf220, Rnf26, Rnf40, Rnf8, Rogdi, Rom1, Rpa1, Rpain, Rpf1, Rpl3, Rpl7a, Rpl7l1, Rpn1, Rpp14, Rpp25, Rpp30, Rpp38, Rps19bp1, Rps27a, Rps6kb2, Rps6kc1,
Rpusd4, Rrm2, Rrp12, Rrp15, Rrp36, Rrp7a, Rrp8, Rsad1, Rsl1d1, Rsl24d1, Rsrp1, Rtcb, Rtf2, Rundc1, Ruvbl1, Ruvbl2, Rwdd2b, Rwdd4a, Rxrb, Ryk, S100a3, S100a4, Sac3d1, Sack1d, Sae1,
Safb2, Sap30, Sap30bp, Sapcd2, Sart1, Saysd1, Sbds, Sbk1, Scaf4, Scfd2, Sco2, Scoc, Sdhaf2, Sdhd, Sec61a1, Selenos, Sesn2, Sf3a2, Sf3a3, Sf3b2, Sf3b3, Sf3b4, Sfpq, Sftpd, Sgf29,
Sgo1, Sgpp1, Sgta, Sh2b1, Sh2d4a, Sh3bp2, Sh3bp5l, Shcbp1, Shmt1, Shmt2, SI, Sigirr, Sir2l1, Siva1, Ska3, Slamf9, Slbp, Slc10a2, Slc12a9, Slc16a8, Slc17a4, Rfc1, Slc19a2, Slc1a5, Slc25a19,
Slc25a26, Slc25a36, Slc25a38, Slc25a4, Slc26a2, Slc26a3, Slc27a2, Slc27a3, Slc27a4, Slc29a1, Slc29a2, Slc2a4, Slc2a5, Slc35a4, Slc35b3, Slc35b4, Slc35e3, Slc35g1, Slc37a4, Slc38a2, Slc39a13, Slc39a14, Slc39a3, Slc39a5, Slc4a5,
Slc5a6, Slc66a2, Slc75a1, Slc7a5, Slc9a8, Slc9a9, Slco2b1, Slu7, SLX1A, Smarcad1, Smarcc1, Smc3, Smg5, Smg9, Smim11, Smim24, Smim31, Smpd4, Smtnl2, Smyd2, Smyd5, Snapc5, Snd1, Snrnp25, Snrnp40,
Snrpb, Snu13, Snw1, Snx11, Snx15, Snx20, Soat2, Sorbs2, Sord, Spc24, Spdl1, Spen, Sppl2b, Spsb3, Spz1, Sqstm1, Srbd1, Srm, Srprb, Srrd, Srrt, Srsf1, Srsf2, Srsf3, Srsf6,
Ssbp1, Ssrp1, St3gal6, St7l, Stard3, Stard5, Stc2, Stip1, Stk11ip, Stmn1, Stn1, Ston1, Stx5a, Sufu, Sun2, Supt4a, Surf6, Suv39h1, Svip, Swi5, Swsap1, Syncrip, Synpo2l, Syt12, Syvn1,
Tab1, Tacc3, Tacr1, Tada3, Taf12, Taf6l, Taf8, Tafazzin, Tamm41, Tarbp2, Tasp1, Tatdn2, Tax1bp3, Tbc1d19, Tbc1d22a, Tbccd1, Tbcel, Tbpl1, Tceanc2, Tcf19, Tcp11l1, Tcp11l2, Tcta, Tdp1, Tdrd5,
Tdrp, Tedc1, Telo2, Terf2, Tex10, Tex264, Tfam, Tfap4, Tfb2m, Tfpt, Tgm1, Thap12, Them5, Thoc1, Thoc3, Thoc6, Thrap3, Thsd1, Thsd7a, Thtpa, Thumpd1, Tia1, Timm10, Timm21, Timm22,
Timm29, Timm44, Timm8a1, Timm9, Tinagl1, Tipin, Tkfc, Tlcd1, Tle4, Tma16, Tmco1, Tmed1, Tmem109, Tmem115, Tmem132a, Tmem138, Tmem144, Tmem150a, Tmem18, Tmem184a, Tmem184c, Tmem186, Tmem190, Tmem214, Tmem218,
Tmem222, Tmem234, Tmem238, Tmem260, Tmem266, Tmem268, Tmem38a, Tmem39b, Tmem62, Tmem69, Tmem86a, Tmprss2, Tmt1b, Tmub2, Tmx1, Tnfsf15, Tnfsf9, Tnnt1, Tob2, Toe1, Tomm5, Top2a, Top3b, Tor1aip1, Tor1b,
Tpcn2, Tprkb, Tpx2, Tra2a, Tra2b, Traf2, Traf3ip2, Trafd1, Traip, Triap1, Trib3, Trim27, Trim28, Trim33, Trim35, Trim39, Trim65, Trip13, Trmo, Trmt1, Trmt10b, Trmt112, Trmt2a, Trmt6, Trmt61a,
Trnt1, Troap, Trp53, Trp53rkb, Trpc4ap, Trub2, Tsc22d3, Tsen15, Tsen54, Tspan4, Tsr1, Tsr2, Tssc4, Tst, Ttc1, Ttc13, Ttc27, Ttc33, Ttc9c, Ttll4, Ttpal, Tuba1b, Tubgcp2, Tufm, Tuft1,
Tug1, Tusc3, Tut1, Twnk, Txlna, Txn2, Txndc15, Txndc9, Txnip, Tyms, Tysnd1, Tyw2, U2af1, U2af2, Ubac1, Ube2g2, Ube2s, Ubfd1, Ubiad1, Ublcp1, Ubp1, Ubtf, Ubxn2b, Ubxn8, Uck1,
Ufd1, Uhrf1, Unc119b, Upf2, Upk1b, Uqcc3, Uri1, Urm1, Urod, Uros, Usp16, Usp30, Usp36, Usp48, Utp14a, Utp25, Utp3, Utp4, Vasn, Vdr, Vhl, Vipr1, Vkorc1, Vma22, Vnn1,
Vps33a, Vps37c, Vps72, Vrk1, Vrk3, Vsig10, Vwce, Washc1, Wbp1l, Wdfy1, Wdhd1, Wdr12, Wdr3, Wdr33, Wdr4, Wdr43, Wdr45, Wdr45b, Wdr46, Wdr5, Wdr6, Wdr62, Wdr74, Wdr76, Wdr77,
Wdr82, Wfdc2, Whr1, Wipi2, Wnt2b, Wrap53, Wsb1, Wtap, XNDC1N, Xpa, Xrcc1, Rad51, Xrcc3, Xrcc5, Xrcc6, Xtbd1, Yars2, Ybey, Yeats4, Ykt6, Ypel1, Ythdf1, Zbtb1, Zbtb25, Zbtb40,
Zbtb44, Zbtb45, Zbtb8os, Zc3h10, Zc3h12a, Zc3h8, Zc3hc1, Zcchc8, Zdhhc16, Zdhhc6, Zfp128, Zfp207, Zfp212, Zfp219, Zfp24, Zfp287, Zfp346, Zfp503, Zfp524, Zfp598, Zfp622, Zfp638, Zfp639, Zfp647, Zfp668,
Zfp672, Zfp689, Zfp691, Zfp697, Zfp770, Zfp787, Zfpl1, Zfta, Zfyve27, Zgpat, Zkscan14, ZNF213, ZNF282, ZNF324, ZNF358, ZNF362, ZNF444, ZNF566, ZNF623, ZNF646, ZNF777, Znhit3, Znrd2, Zpbp2, Zpr1,
Zscan2, Zscan20, Zscan25, Zswim3, Zswim8, Zzz3
